Organism: Homo sapiens
Source: Harmonizome dataset CMAP Signatures of Differentially Expressed Genes for Small Molecules
Set type: small molecule perturbation
Association: gene-small molecule associations by differential expression of gene following small molecule perturbation
Measurement: gene expression by microarray

Increased expression (100):
BBS9 EML3 TCF3 ABCA7 LINS1 PPM1F NRP1 SIGLEC15 SGSM2 RAP1GAP DNAL4 CUL2 HOXC8 SPG7 NR4A1 SGPL1 AFF2 OPA3 ATP11A TPD52L1 DAPK1 GBA1LP NEK1 MYL4 COMMD4
RECQL5 JADE2 FST GTF2F1 ITGB1BP1 HNRNPA3P1 KLF6 NFRKB GPR19 FJX1 UBR2 ASB1 SUGP1 CCND1 PTCH1 ATP8B2 NFKB2 SIGMAR1 BCAP29 MINDY3 SMAD3 CSF2RA GPX2 INHBA ZNF324
GOSR2 VWA8 FZR1 BAIAP2L2 SIPA1L3 SMUG1 NAGLU MAP4 CDKN2D FHL1 ZBTB39 LDLRAD4 CEP290 PYGB DNAJA4 AHR TMEM63A TRMT61A HSF1 MCTP2 CEP164 DIAPH1 APP HMOX2 ZNF764
OSBPL2 RAB3GAP1 VPS53 PEX10 GIT1 TMED1 FGFR2 RGS3 FNTB ARHGEF10 DHX34 EEF1D SLC19A1 PSD4 METTL2B KCTD2 PTAFR ATP2A3 PADI2 MAP4K5 RTEL1 RAB23 PPIL2 EPHB6 CYSLTR1

Decreased expression (99):
ARRB2 TTI2 ISG15 IGFLR1 TLCD3A KIF18A TXNL4B CTPS2 MCRS1 ZNF586 KPTN ANXA3 MAP3K2 LMBR1L C5 CLEC16A PIP4K2C SIPA1 CERT1 PARG ACVR2A NPL CPTP SPINT1 FURIN
RHOB F3 PDK1 FLCN ZNF32 AGO3 HAGH AGPAT3 ZNF623 PPFIA4 CENPT GCH1 CWF19L1 USB1 ADORA2B NRBP1 TBX19 MLC1 GALK1 SPRING1 NMB SLC25A28 C22orf46P ECI2 DZANK1
METTL25B E4F1 SENP2 TRMU DENND2D PUS7L ERN2 STARD8 DVL1 N4BP2L2-IT2 RIDA NDE1 BPNT2 NR1D2 SLC39A7 RHBDF2 FAM53B DHRS9 BRIX1 MYL5 ETV4 TTC33 EXOC5 TOLLIP APOO
HCAR3 C11orf71 SLC12A9 SRD5A3 OLR1 H2AC25 ARF6 KDM5C GJA1 C1QTNF3 SCAI PIM1 ZNF141 DNAAF2 ZNF701 RBM7 RPP38 WDR5B DIP2A ASGR2 TNNT1 MICA BRIP1 H4C11

Gene set: testosterone-1295
